SEC13
Homo sapiens, Harmonizome dataset CM4AI KOLF21J CRISPRi Gene Perturbation Atlas

SEC13 homolog (S. cerevisiae). The protein encoded by this gene belongs to the SEC13 family of WD-repeat proteins. It is a constituent of the endoplasmic reticulum and the nuclear pore complex. It has similarity to the yeast SEC13 protein, which is required for vesicle biogenesis from endoplasmic reticulum during the transport of proteins. Multiple alternatively spliced transcript variants have been found. [provided by RefSeq, Oct 2008] (NCBI Entrez Gene Database, 6396)

Set type: gene perturbation
Association: gene-gene perturbation associations by differential expression of gene A following perturbation of gene B
Measurement: gene expression by RNA-seq

Increased expression (332):
NKX3-1 SIK1 ADCK5 IGFL4 FUCA1 CRB3 PON3 SUV39H1 PCDHB4 ECSCR RAB19 CDNF SLC4A9 TCHH TRPC6 MYBPC2 ADGRE3 OGDHL SLC26A8 ARHGDIB LOX SIX6 CAMK1 PLEKHG4 ZNF285
JOSD2 ZNF17 ZNF19 EGFLAM PARP9 RFESD RP1L1 ADAMTS9 ADAMTS4 SH2D7 PTAFR EDEM1 LTB SERPINF2 PLP2 ZBTB32 SYCE3 LONRF2 ROGDI DIO3 SPN ZNF263 IL18R1 C12orf42 NWD1
PNLDC1 GPA33 NALCN PTGER1 FAM194C TEF PTGES3L MATK XKR9 GABRA2 SSTR5 CORO1A FBXO4 ZNF230 TCAF2 SLC5A12 CA2 HAS1 NOTUM GUCY2D TP53INP2 PRH1-TAS2R14 CLDN18 PUS10 MYH2
PLN ZNF222 SEMA4D SMLR1 DNAJC30 TRIM38 ACSL1 NBPF14 SPATA24 GPR37L1 REP15 ADORA2A FKBP6 LRRC75B GBP3 CIMIP2B SAXO5 THSD8 CCR5AS IFT70B CIMAP3 PVALEF TMEM272 ERFE NALF2
LOC112694756 CRYZL2P-SEC16B SMIM41 ESS2 PIP4P1 VSIG1 PKHD1 CNTN5 CKM ZSWIM3 CRLF2 IRF8 IRF1 ARL5C DMP1 MTNR1A PCDHA9 PCDHA4 PXDNL RBM34 SOX21 MOSPD3 OR2A1 CATSPER4 FAM178B
KCNAB1 CSF1 ACE2 SPA17 FRK ARMC12 ABHD15 NPIPB11 OVOL1 LENG1 PRR14 SLC9A2 ZNF23 REC114 MYH11 TLR3 CPNE5 ARL10 RFX8 SLC13A5 SLC13A4 DNAH17 NLRC4 AP4B1 BTNL8
EME2 DNAJC12 MCAT C11orf16 BAIAP2L2 CDH18 PFKL ABCG2 NBPF20 ZNF671 CSPG5 TCIRG1 C3orf70 KCNC3 MANEA STK11IP SKAP2 UNC93B1 C22orf15 COIL GAL3ST2 FNDC4 MYF5 PCDHGA7 C19orf44
CCDC181 ANAPC2 INSL3 GLIPR1 ASXL3 CPN1 PCSK9 TTC24 SYP ST7 TMEM255A EVI2B GOLGA8H GALNTL5 CFP TYMP SDR42E2 SEC14L5 PVR TAS2R20 ALS2CL FBXO48 FBXO43 FANK1 LRP2
ZC3H12A LSMEM2 MORN5 KIFC2 RNF207 XIRP2 CHST5 CLCF1 EFEMP2 LAG3 CPTP GALNT9 XCR1 GABRG1 TRAM1L1 MAPK8IP2 ZBED8 C4orf33 SLCO5A1 OR14A2 FLYWCH1 DBP TSPEAR PLA2G15 LHX6
DGKG FGF8 FAM81A GRM1 ANKRD42 ACADL MMRN2 SMIM1 ZNF534 KANK4 JPH2 C5AR1 ACTR3C CMPK2 RHBG KCNJ13 C19orf84 NRBP2 MT1M MAPK15 ALOX15B HS6ST3 VIM SESTD1 LRRC45
ZNF622 GAL3ST1 PYGO2 CCNE1 BAD RABEPK ZNF878 ALDH16A1 ANXA2 ZNF669 SERPINH1 ESRRG BOK FARS2 UBE3D PROCR ZNF687 MATN1 NEBL SOCS3 MYCN HLA-B PLPP2 PDSS2 CALM1
RPS24 NPM3 ULK4 TUBB CNBP ZNF684 PFDN2 RPUSD4 CBFB TRAPPC11 IRF2 MOB1A NUCB1 KIF22 UQCRC1 ZDHHC4 RBM26 ARHGAP1 AUH RPL36 DCUN1D4 XRRA1 VAMP7 ZNF433 ZNF668
FXYD7 B3GALT5 KLHL14 ZNF836 CD1D ZNF879 CLVS2 METTL24 TTLL9 CFAP70 BMI1 ZNF365 CDK2 JMY ELK4 GSN SGSM3 TCF7 CELF4 GBE1 NAA40 ERCC6 MFSD2A SMYD5 DNAL1
COLEC12 SETMAR TVP23A ASAH2B C11orf65 PIERCE1 ATG101

Decreased expression (235):
PLBD2, TM6SF1, ACSM6, RASL12, DDX49, GPR141, VSIG10L, ZDHHC11, TUBD1, PPP1R3C, GATM, TCF19, RPRM, CAPN12, SLC35D1, SLFNL1, BRSK2, KCNAB3, PALM3, MATN2, MATN4, SSUH2, JMJD4, UGT3A1, SCN4A,
ELN, DOT1L, CREB5, THAP7, THAP3, PTCD2, PCDHB3, ZBTB33, FAM131A, PEX14, ABCF3, CACNA1H, STAG3, ZNF713, TRIM11, PRMT6, EPHB6, SNX18, IPO13, MAFB, NPR2, ZNF283, SETD4, ZC3H11A, P3H4,
RTEL1, ZCCHC2, KIAA1586, HNRNPA1L2, MSANTD7, CASTOR1, OTUB2, ETFBKMT, IQUB, CXXC4, NIBAN1, USP19, RADX, HEYL, MEAK7, HTR1D, NRIP3, RASL11B, PLPP6, REXO5, PARD6A, GPATCH2, TEX22, SLC9A1, CNOT3,
PLA2G6, TBC1D19, CCDC122, GCH1, GRID2IP, TRMT13, ECRG4, INMT, SRCIN1, FERMT3, NASP, EFNB2, PLOD3, MPI, HEATR5B, DNPH1, LSM14B, DENND4B, FAM120B, SEMA4C, EDNRA, TAMM41, HSD17B10, PTBP1, CELSR1,
STEEP1, CUL2, MT1X, NRXN3, NUP155, TNFRSF12A, CAT, POLDIP3, CS, SBNO1, PPP1R21, CAPRIN2, ATRN, CCL26, ORAI2, SENP3, LAMA5, DPP7, TMED7, CPNE1, POU5F1B, CDCA3, SFI1, CALB1, TMEM120A,
SHISAL2B, ZNF786, RAB35, SRSF1, CDCA8, TLCD3B, DTD2, TSC22D1, CPSF3, UBE2R2, LARP7, HS6ST1, MARF1, DCAF6, MRPS14, FDXR, PLSCR1, CHMP7, RPS9, VEPH1, PDCD11, ARHGEF12, FAM222B, TMEM67, ANKRD13C,
XKR5, BMP2K, ZSCAN18, CLTB, SLC37A3, ZNF529, NAA25, FEM1A, JADE1, MYEF2, THG1L, DIPK2A, H2AC8, NAP1L2, FOXN2, PDE4A, SPDYE18, VEGFA, ZNF543, GLI4, SYT17, AKIP1, NOP9, ZBTB2, ATP2A3,
ST8SIA2, ATG9A, CYB5R1, C14orf39, ZNF644, NDRG4, DEF8, ONECUT1, ARHGEF5, CAB39L, EFCAB13, TNFAIP1, ZNF764, FAIM, VMA12, FLRT1, GRAMD1C, NADSYN1, CPT1A, ZNF514, TMEM169, ACOT11, THBS1, ZNF443, CHRNE,
KIRREL3, TMEM238, STAT6, ALAD, PRR16, PCSK1N, PYROXD2, CELSR2, SLC25A28, BACE1, EPOR, RETREG1, SCARA3, SPACA6, HSPA4L, NFATC2, ZNF333, HSD17B11, SYT13, DDX20, KDF1, HS1BP3, STMN3, MAGEE1, PRSS23,
CC2D1A, NOL7, NTNG1, HEATR5A, CHPF, MYG1, ARHGAP28, ECH1, RNPS1, RAB12
